Organism: Homo sapiens
Source: CM4AI KOLF21J CRISPRi Gene Perturbation Atlas, Harmonizome

Up-regulated genes (228):
A1CF, ABCA10, ABCA8, ABCB5, ACLY, ADAM18, ADAMTS10, ADGRE3, ADGRF5, ADORA1, ADRA1D, ALG8, ANKRD60, APOM, ARHGEF10, ASIC3, ATP5MGL, BRDT, BRPF3, C11orf87, C15orf62, C17orf107, C1R, C2CD4B, C3orf22,
C7orf57, C9orf72, CACNB2, CACNG1, CAMP, CAPN14, CASP4, CATSPERH, CCNB3, CCR3, CD34, CDHR5, CDK20, CFAP206, CFP, CHIT1, CIMAP1A, CIMAP1D, CLEC19A, CLRN2, COLEC10, CORT, COXFA4L3, CSF3, CSNK2A2IP,
CTNND2, CXCL16, CXorf65, CYP27B1, DCP1A, DDX60L, DEFB109B, DES, DLK1, DLX3, DLX4, DNAI7, DUXB, DZIP1, EDN3, EFCAB13, EPX, ERAS, EVPLL, FAM110B, FAM3D, FAM9B, FANCM, FER1L6, FGR,
FIMP1, FOLR1, FPR1, GABRA6, GABRR3, GBX2, GFI1, GGN, GJA10, GLUD2, GMNC, GPR149, GPR19, GPR20, GPR62, GPR75, GREM1, GREP1, GTSF1, H2AC17, HLA-DMB, HPGDS, HTR1B, HTR3C, HTR6,
IDI2, IGIP, IL37, INHBB, IRAK4, IRX1, ISM2, ITGA10, ITGAL, JOSD2, KCNJ9, KCNK2, KCNT1, KLHDC7B, KLHL35, KLK7, LBHD1, LCN15, LDHC, LEMD3, LGR5, LKAAEAR1, LMNTD1, LOC124901449, LPAR5,
LRRC24, LRRC4C, LRRC63, LRTM3, LVRN, LY96, LYRM2, MAEL, MAG, MAGED4B, MAPKAPK3, MEF2C, MGMT, MLLT3, MSLN, MUCL3, NDRG1, NETO1, NEUROD1, NPIPB15, NPIPB9, NT5DC4, NYX, OR6J1, OXER1,
P4HA1, PATE1, PAX2, PCDH12, PDF, PJA2, PMP2, PNMA8B, POU3F4, PPP1R15B, PROCA1, PRR29, PRRG4, PRSS22, PSMA8, PTGS1, PXDC1, PYY, RAB42, RAD51C, RASD1, RFT1, RGCC, RGS8, RIBC1,
RNF43, S100Z, SAMD15, SCRT2, SERPINB12, SGCA, SH2D6, SHLD1, SLAMF6, SLC17A8, SLC22A15, SLC23A3, SLCO1B3, SLITRK1, SNTN, SOS1, SPINK4, SPMIP9, SPRR2B, ST6GALNAC1, STEAP4, SUFU, SULT1B1, SUN3, SUPT20HL1,
SYT15, TAS1R3, TAS2R19, TBX1, TBX10, TBX20, TEX13D, TEX35, TFAP2A, TGM1, TMEM179, TMEM191C, TMEM236, TMEM31, TOX2, TPPP3, TRPC7, TTC9B, UBAP2L, UGT2B15, USP24, VTCN1, ZC3H11D, ZC3H12B, ZFAND2A,
ZNF106, ZNF735, ZNRF2

Silenced gene: SLC2A10
